MDM4
Homo sapiens, CM4AI KOLF21J CRISPRi Gene Perturbation Atlas, Harmonizome

Up-regulated genes (270):
HGF, GH2, FAM240A, PGA3, SP1, PGM5, HAPLN2, NBPF8, INHBC, NUDT17, HAL, SLC2A7, CIROZ, CES4A, FREM1, NRM, CELF6, AQP8, OVOL1, CR1, SLX4, AKAP13, EFCAB5, AASS, NIPAL4,
CLEC4A, FUT3, VCAM1, ONECUT3, FOXF2, SPRTN, PLA2G5, TP73, CCDC177, MMP12, ADAMTS20, CHST5, TBX5, INPP1, ZNF253, RUNDC3A, PARP8, NOL12, SIAH3, SPMIP1, ASCL3, ZNF101, ABCG4, H2BC17, TSGA10IP,
FAIM2, MOG, TMPPE, TG, MAB21L1, KIF4B, ABI2, FAM209B, CSRNP1, ASS1, SLC47A2, RPL27A, GARIN1A, PTK7, ZBTB42, SBK3, SPHK1, ALDH3B2, S100G, RRP36, AQP3, ASIC4, PCDHB10, DDX4, HOXB1,
LHX5, EMILIN1, DKK2, CCDC126, FZD1, PNRC1, HES7, EMX2, BARHL1, WFDC10A, FZD3, CYP2A13, LILRB3, HDAC4, CLEC4E, ABCB11, FIMP1, ROPN1B, DYNC2I1, CHRNA6, CCT6A, SMTNL1, SELENOH, SPTBN5, FABP9,
PCDHGA4, MAP3K19, PXDC1, POTEJ, ORM2, SLC6A3, VWA3A, SEMA7A, MEX3B, CDK20, CFAP46, ACOT12, SPAM1, ANKRD35, CGB7, PROZ, GPR35, SLC17A8, GPR183, NCBP2, HRG, TF, CRIP2, PPEF2, DUSP10,
WDR11, NPIPA7, ZPLD1, SPMIP3, ZNF471, TMEM165, EPCIP, GPR37L1, UBA7, TCAF2, RHOG, SLC6A12, SIDT1, SPMIP9, CFAP107, C10orf105, MS4A15, ARHGAP20, GPRASP3, DNAH8, LIN28A, MPPED1, OR6V1, SP4, KDM5B,
CBFA2T3, SLC24A4, BHMT2, ATP2B2, IL5, CYSRT1, NCAPH2, SMIM40, GOLGA6L7, COL22A1, DUOX2, MUSTN1, TRMT11, INMT, RBP7, CIMIP4, TLR7, CAP1, ABLIM3, TMEM215, TP53AIP1, TUBA3D, RORC, PRDM16, C5orf46,
IL18, DPEP2NB, SIGLEC7, PDE1A, GSDMA, MRPL48, XPR1, ARHGEF11, DPH2, PROSER3, FAM186B, PLCL1, PDZRN4, C7orf57, ARL14EPL, AUTS2, AKNAD1, CSNK1E, CBLL1, SETD4, SLC52A1, TRPC5OS, MINAR1, KCNC2, A1CF,
LMAN1L, KRT23, GAD1, MPIG6B, IRF4, MYOC, SNX15, PGA4, ZEB2, KCNA7, KMT5C, MB, PRRT4, RPL3L, SMIM43, GFI1B, C1QTNF1, LRRTM1, SLC35G5, USP30, MLANA, C11orf42, DYNLT2, GRAPL, SPHKAP,
H3-5, DUSP14, JAML, ANKK1, ANKRD34A, CRB1, CATSPERD, TCF3, PCDH7, DLX3, RIMS1, FAM227B, SDR16C5, C1GALT1C1L, RHOXF2, P2RY6, CDC14C, SH2D6, TLE1, GNGT2, HNRNPU, SLC25A41, PLCL2, RNF39, PRKCE,
SEC23A, ABCC9, UCHL3, TIMM22, BTLA, SMIM45, PSORS1C2, RDH12, FCER1G, CYP27B1, UPK3B, KLHL41, NCR3, INSL6, EXOC3L1, LOC114841035, CASQ2, PRDX6, GJB3, DKKL1
